Organism: Homo sapiens
Source: Enrichr library LINCS L1000 Chem Pert
Set type: genes differentially expressed after treatment with a drug or compound
Resource: https://clue.io/

Up-regulated or higher (11):
BLOC1S1, HESX1, AQP1, CTRB2, CPNE6, DDX10, IFNA2, ABHD5, JPT2, HEMK1, ADCK2

Down-regulated or lower (8):
- ITSN1 (intersectin 1)
- JMJD7 (jumonji domain containing 7)
- PPID (peptidylprolyl isomerase D)
- PTPN13 (protein tyrosine phosphatase non-receptor type 13)
- SOX11 (SRY-box transcription factor 11)
- ST8SIA3 (ST8 alpha-N-acetyl-neuraminide alpha-2,8-sialyltransferase 3)
- WNT7A (Wnt family member 7A)
- WSB2 (WD repeat and SOCS box containing 2)

Gene set: CPC001 VCAP 6H-irsogladine maleate-10.0
